# BRD-A19037878_trichostatin A_HA1E_6.0_h_10.0_um

Organism: Homo sapiens
Source: Harmonizome dataset LINCS L1000 CMAP Signatures of Differentially Expressed Genes for Small Molecules
Set type: small molecule perturbation
Association: gene-small molecule associations by differential expression of gene following small molecule perturbation
Measurement: gene expression by L1000 assay

Increased expression (717):
MAGEB2, CTSZ, HSD17B2, NDRG1, STAT1, GPX3, IGFBP5, CCND2, ADIRF, CYFIP2, TPST2, MAB21L2, COX7A1, LBH, INHBA, ELOVL5, FBXO2, HOPX, NQO2, PARM1, RNMT, AQP4, TIMP3, TUBB2B, PCOLCE2,
RAP1GAP, TOB1, CHGB, FLRT3, PDE8A, IFT20, OSR2, WFS1, CD9, RARRES2, CAV1, MAN1C1, PRKCZ, DNAJC6, KIF5C, CP, ARHGEF3, TBXA2R, CHAC1, SELENOP, PLIN2, UGT2B17, SLC24A3, TNFSF10, TSPAN13,
ENPP2, H2BC5, ZNF277, IL1RN, SPP1, IDI1, TCFL5, SRD5A1, ACOT7, WDTC1, COL10A1, SEL1L3, SLC1A1, COBL, GDPD5, MN1, CAP1, SELENBP1, EDNRB, GMDS, IKZF1, ARID4B, LITAF, AQP1, RIOK3,
SLC26A2, AGTPBP1, TMT1A, PLPP1, RAP1GAP2, SERPINE2, TNS1, OLFM1, CETN2, VWA5A, SGK1, PRSS3, SH3BP5, ALDH4A1, IDH3A, SCG2, SH3YL1, PANK3, RGS10, DIPK1A, MYO1B, SIK1, CKB, ABAT, APLP2,
DSE, HLA-F, CDKN1C, EFHD1, CXADR, P2RX5, ACTA2, FAM117A, ANKRD46, RALGPS1, HERC5, CPM, GLUL, CDK19, THBS2, ALOX5, ADH1B, ARHGEF4, SP110, FAM171A1, GATA2, TKT, ETV5, FOS, SERPINA1,
ACTA1, KIAA0040, TRD, RSAD2, KIAA0513, NEB, ME2, FGF13, RAB29, SLC14A1, SPTAN1, HSPA2, GNAL, NCAN, CXCL9, CCDC69, HSPH1, DDIT3, SERINC5, A2M, GCH1, NSG1, TMEM41B, SCGB1A1, HGF,
HSD11B1, PCSK1N, CALM1, HSPD1, CAV2, SYNE3, RBP1, ITGB2, MAOA, NT5E, CITED2, PLAT, ORM1, CEACAM1, ODC1, ABHD6, SERPINF1, SEPTIN6, FHL1, HEBP1, COL11A1, HSP90AB1, MS4A1, MEF2C, AOX1,
PDPN, RAC2, MMD, LPAR2, ACKR3, WLS, RAP2A, SEL1L, ZDHHC11, TXNIP, OPN3, ALAS1, EPCAM, GALNT10, VSIG4, PSPH, CASP1, CBFA2T3, DEPP1, HLA-DQA1, PFKM, ST6GALNAC2, LUM, PMAIP1, F11R,
PTP4A1, LCK, FADS2, HCLS1, SNCA, TOX3, ADD3, RAPGEF5, ANKS1A, CD14, NELL2, LGMN, WIPI1, SCD, ASPN, TUFT1, COX7A2L, TPD52, MYBPC1, TFF3, CERS6, TPD52L1, GLCE, GCC2, BTG2,
NEU1, ABHD3, PEG3, RTN2, ABCA8, MT1HL1, BNIP3, GSN, CLDN3, ADCY9, FAM107A, TMEM158, TFRC, PCYOX1, CEACAM5, RAB26, DNAJB9, MT1H, LAPTM5, ERBB3, PLS1, ALOX5AP, H3C10, ENOPH1, ASNS,
COL15A1, ARHGAP29, ICAM1, DHCR7, FBLN5, ROGDI, CRABP1, CHI3L2, TBPL1, SDC1, CDKN1A, CTR9, SERPINI1, FGFR1, EFNB2, RAB11FIP1, CYB561, SPINT2, PELI1, MKNK2, LAMP3, RGS16, GM2A, GJA1, PNMA2,
MAP7, RPS4Y1, ST3GAL5, RGS2, SLC2A3, MLF1, ADCY2, ALB, PLAAT4, IFI27, PBXIP1, ASAP3, RAD9A, FNBP1L, DDX10, AKR1C1, CROCCP2, CA1, FGFR3, MAP1A, RORA, AQP3, NAMPT, MSMO1, EPAS1,
G6PD, INSR, CD3D, WDR7, CLIC4, DSTN, STN1, CYP51A1, NEBL, MMP9, EDNRA, ENDOD1, PTGER4, SYT1, MAPT, GOLM1, TBC1D31, IL2RG, ISG15, ANO10, JUND, CSRP1, S100A14, IFI6, WARS1,
FOLR1, IGHM, ADARB1, WFDC1, SARAF, BCL11A, TNFRSF25, AVPI1, PDLIM3, GOT1, HEPH, CD36, GMCL1, BBLN, NDFIP1, MCOLN1, S100A8, SORL1, ENAH, NOSIP, ADRB2, MXI1, NHERF1, RSRP1, YES1,
IDS, TRIB2, PRKCB, AKR1C3, LIPA, ARHGEF18, RCBTB1, FKBP1A, OLFM4, ANGPT1, GLRX, SELENOW, CLCA1, EFEMP1, KCTD12, BZW2, MAOB, LGALS4, LTBP1, KCTD5, DHCR24, SKAP2, GAL, PCSK1, ACSL3,
L1CAM, ASMTL, TKTL1, PRUNE2, CD2, JUNB, RPS6KA1, OAT, HSD17B12, MB, RTN1, HMGCR, NR4A2, PEG10, CPD, H4C8, TYROBP, APOB, SHANK2, SPARC, NEFH, MDH1, DKK3, PTPRE, MTUS1,
SERPINB9, DIP2C, IPO13, EPHX1, GATA3, KLHL24, MAN1A1, C4BPA, NPC1, SPTSSA, NARF, CD55, MXRA7, CFD, ACTG2, TNNT1, TACSTD2, DDIT4, UCP2, NFATC3, STX1A, OGA, IFI30, VAMP1, C1QA,
CREG1, TIAM1, FKBP1B, LPCAT1, FGFR2, ATP1A2, ANOS1, MNDA, GUK1, CXCL13, RPS26, FEZ1, RIMS3, TRAC, NPIPB3, S100A9, CARMIL1, PGK1, IGL, NEDD4L, IL17RB, GALNT2, NOTCH1, HMGCS1, UNC13B,
ME1, TMEM131L, MMP12, GATM, EIF5A, CORO1A, PPP1R16B, PLD3, IMPA2, MTSS1, PALLD, CEACAM6, CYB5R1, ALDH2, IER5, FCGBP, CIB1, PDE4B, ABHD2, PLEKHB1, HES1, TOX, DCN, IFIT1, JAG1,
PCDH9, AHCYL2, GRN, HSPA1A, MYO1D, MSRB2, FYN, WASF1, ASCL1, EZR, BAMBI, PRDX2, DNAJB1, PIP4K2C, SAT1, POLB, PSMB9, SPTBN1, MX1, HCAR3, HSPA6, LGALS8, FRY, COPA, WDR47,
STK17A, NPR3, QPCT, IDH2, S100P, GPM6B, CADM1, HTATIP2, DGKA, FABP5, ZFP36, MAP1LC3B, BPHL, HSP90B1, SULF1, CD24, DSP, RRP1B, MAP4, UGP2, CCL20, SLCO3A1, C3, DUSP5, TPSB2,
PDPK1, PID1, DNAJB6, CDC50B, SF1, IQGAP1, CHI3L1, CA2, SST, ABI1, MNAT1, CDH1, G0S2, NCF2, PRKAR2B, APOH, ASS1, GMFG, TGFA, KAZN, MAF, ACAA1, SF3B5, REG3A, COG5,
CES2, GADD45B, RAB31, NGRN, ISL1, CLDN7, ADGRF5, IDH1, SLPI, HPGD, 1060P11.3, MICB, MEF2A, MT1X, TPSAB1, PRSS8, MPC1, LPIN1, MOCOS, H1-2, RPS6KA2, MYH10, PAPSS2, TM7SF2, IGKV1-5,
ZNF331, FDFT1, LRRN3, C14orf132, NFIL3, CLDND1, SOX4, CHST15, ADA2, CALML4, INSIG1, LOC100272216, BCL11B, RYBP, MT1G, HSD17B6, SLC15A2, CD46, CEMIP, RAB40B, HOOK2, HPCAL1, ZMAT3, SYNM, PTPN1,
SRGN, ASRGL1, CD4, MT2A, IFT57, ATP6V0E2, GSDMB, CALCOCO2, SLC38A1, PTGDS, CRISPLD2, FABP1, ENPP1, RUBCNL, LEF1, SOD2, MAPRE2, DDC, MARCHF2, SCPEP1, DDX3Y, ARL4C, REEP1, GPM6A, CLIC5,
CAMK2N1, LAMA3, BSG, GRK5, SRPK2, HSPA8, GNPTAB, RAB6A, LTA4H, SORBS1, SIX1, CTSH, MGST3, PHACTR2, AGT, CDK5, ITM2A, ITM2C, PAPSS1, NUPR1, CACNA2D2, GALNT1, DNAJC12, STXBP1, DNAJB4,
ABLIM1, NDNF, TUBB2A, CASP7, ALDOC, PACSIN2, CNN3, ARHGAP32, STX7, EEF1A2, NCOA3, NLRP2, MAN2A1, FOXN3, CAMK2G, GALNT3, RHOB, OSBPL8, STOM, KIF1A, SULT1A1, ABCG2, PPARD, RGCC, POR,
GPD1L, STAR, CD47, TSPAN7, DLK1, ASAH1, MT1E, ITGA6, GNG7, CD74, AAMDC, IGFBP2, DOCK9, HIP1R, SNN, ABCG1, STK38L, IFI44L, NDRG2, C1QB, IL32, DEPTOR, NEAT1, MYB, LRRFIP1,
CCNG2, HERPUD1, HECA, PSAP, TUBA4A, SQLE, TPPP3, PLA2G15, GOLGA7, OPTN, CYBB, SLC6A8, GCLC, RETREG1, RRAGD, SPINK2, MGP

Decreased expression (475):
FBXL12, FOXM1, GPX2, DICER1, SOX17, RPIA, DPYD, CDH6, CCND1, FXYD5, CKAP4, MDK, DIO2, ATP6V0E1, UBE2Z, MPO, DEK, SENP6, INTS3, SLC7A11, KRT6B, RGS5, KIF18B, TUBB, SLC35F2,
SALL1, S100A7, CCNB2, SLIT2, TFF1, ZHX2, PCDH7, UBE3A, LSM6, RRM2, UGT2B28, CLEC2B, CLDN8, HOXA10, MSL1, GBP1, GPR171, BIRC5, LOC100129361, KRT7, EGR3, ANXA7, QKI, EPHA2, PLBD1,
NUP50, SLCO1B3, EPN2, BST2, PPIF, SPRR1A, ARHGEF2, MCTP1, MARCKS, PFKP, PI3, ADAM12, WTAP, FBN1, UBE2E1, HNRNPD, EREG, NCOA2, ANXA10, RAD51AP1, ECT2, ZFP36L1, TPBG, FOSL1, HOXA5,
BEX1, CALB1, AKAP8, CD59, PDZK1, HMGA2, CRYAB, MAFB, UBE2E3, FHL2, NPY1R, ERBB2, BCHE, S100A2, CDKN2C, RPL36AL, SMS, GABRP, VCAN, GOSR1, SUV39H1, GABPB1, PLAGL1, MRPL15, SRSF5,
PIP, HMGXB4, PLAU, KEAP1, CCNA2, MLLT11, SCAND1, FOXG1, SERPINB2, YBX3, LMNB1, CDK2AP1, SLC43A3, WEE1, EIF5, FKBP11, RPL38, APOLD1, SMAD3, SPRY2, RRM1, SLC7A1, FOSL2, ESR1, EIF4B,
EMP1, MOK, NME4, LY6D, SCRN1, WT1, HNRNPH1, HOXB2, KRT6A, IFITM2, MYC, IGFBP4, CCL2, ID4, EGFR, KRT15, CLIC2, TLK1, OXTR, CCNE2, SPAG7, MECOM, ENSA, RBMX, FBXO7,
EEF1D, SINHCAF, SLC16A1, IGF1R, APOL3, HDGF, FABP7, IFI35, PLK1, NFKBIA, LIF, PLXNB2, NTS, ZWINT, ECPAS, PAX6, SETBP1, TYRP1, MEIS2, RBM7, CDC42EP4, IRAK1, DUSP3, GSTO1, NRG1,
MELK, MAPK13, CRYBG1, AP1S2, XAF1, KRT13, TFAP2C, RBMS1, COL5A2, PLAC8, CBFB, PPP2R3A, TNFAIP2, XIST, MCM5, DRAM1, VTCN1, CD58, ALDH3A1, KYNU, TGFB1I1, LY6E, HDDC2, IFI16, MMP10,
TM9SF3, HSD17B11, SHCBP1, C2CD5, SPRR3, TCN1, POU2AF1, ANO1, PLK2, KLF6, CRISP3, CBR3, SREK1, MAPK1IP1L, COL6A2, ECM1, CALML5, GOLGA8A, HOXB6, SEC22B, TYMS, CFI, IFRD2, TM4SF1, SCUBE2,
BHLHE40, TFAP2B, HTR2B, DEPDC1, JCHAIN, PDLIM5, MZT2A, PER2, ALCAM, PON2, FBXO5, S100A12, PHLDA1, GTSE1, GSTM3, LAPTM4B, PTX3, SYNCRIP, PVALB, NBN, MAGEA12, P4HTM, PIGB, PHIP, PNN,
TRO, TPM1, NRIP1, DEFB4A, AQP9, CDH2, IGFBP1, DKK1, GBE1, STARD13, HOXB7, PARP2, YWHAE, DUSP22, PTGER3, GPX1, HACD1, RASA1, NID1, SYPL1, IARS2, TMEM45A, SLC5A3, MRPS30, EGF,
CA12, RPL27A, RARRES1, EMP3, TFPI2, CCN1, TSKU, THBS1, ZMYND8, DLC1, PMF1, UBE2C, DST, APOBEC3A, LOC100505650, KPNB1, MSLN, GNG11, VGLL4, TLCD3A, FOXE1, PDGFA, CDC25A, CENPN, TNS3,
MED1, EMG1, COMT, LANCL2, RBM3, PTPN12, CREBBP, PDZK1IP1, LAMB1, NUP85, PCLAF, MTA1, TCERG1, ATF1, SOCS2, ANK3, STAT6, DPP4, KRT19, NOTCH2, ATF5, RCN1, ZBTB1, SORBS3, PGLS,
ADORA2B, TXNDC9, GSDME, MICALL1, RPL37A, LAMC1, SERPINB3, CXCL12, IFITM3, LRRC41, AZGP1, AMOTL2, NSMAF, PLOD2, ARID1A, GRIA2, KIF20A, PLAUR, IGF2BP3, USP22, PAX8, UFC1, CYP1B1, CXCL14, RPS11,
HLA-DPA1, RAB13, AURKA, RPP38, CALML3, COMMD4, PDHX, BHLHE41, AUTS2, ARL4A, HOXC6, LOX, LAT2, NFE2L2, KHNYN, CYREN, NMI, SNRPE, CPVL, APOD, TNFRSF11B, SPDL1, EXOSC8, IGF1, HOXA11,
BNC2, MTR, MBOAT7, KRT14, EIF2S3, PTHLH, MET, CCNF, NETO2, MOXD1, ZBTB38, POLE2, GLIPR1, DUT, NFKB1, TMPO, BAG2, DZIP1, CDKN1B, SUMO3, DCK, FPGS, IL27RA, HNRNPDL, MYOF,
XPO7, RGS1, ZBTB20, HMGB2, ING3, TRIP6, SPC25, ACOT9, NEDD4, PAX2, PRR7, PDGFC, NNMT, ID1, MAFF, EFS, ACTN1, BCLAF1, MMP7, FZD7, EDN1, ZYX, HAS2, CXCL6, LHX2,
TFAP2A, STC2, PBK, JADE2, DCTD, APOBEC3B, CDC42, DNMT1, ANP32B, C6orf62, TGFBR2, IGHD, AIM2, STXBP2, TCF12, PUF60, CD44, SEMA3C, NUP62, SRSF11, ANXA1, ALDH1A1, PDLIM4, RPL10, TGFBI,
MCL1, USP1, RAD23B, KRT5, UPK1B, KIF23, OBSL1, SFRP1, TUSC3, MME, IGLJ3, AK4, ANXA3, TNPO1, SMNDC1, NR3C1, TOR1A, CYP24A1, COL1A1, XBP1, GUSBP11, CXCL8, TCEAL9, AMIGO2, STAG2
